CPC006 SW948 6H-salermide-120.0
Homo sapiens, Enrichr library LINCS L1000 Chem Pert

Set type: genes differentially expressed after treatment with a drug or compound
Resource: https://clue.io/

Up-regulated or higher (115):
SYNRG, ARHGAP33, EN1, ADRA2A, DYNC1LI2, HUS1, CAPN10, TRIM13, IRS4, MEAK7, P2RY2, KIR3DL1, IFI44L, DUT, KCNK5, JAK3, ATP6V0A1, ITIH3, KDM4B, PPFIBP2, P2RY14, CNPY3, CACNB2, DTX2, ITCH,
ITSN2, ARHGAP35, KAT8, ADRA2B, ADA, APBA1, ZNF148, UCP3, LLPH, CYP2W1, KIF15, DICER1, PLCE1, DUSP5, NRSN2, MOG, BATF, KDM4A, PPIA, ADH5, COL4A3, INF2, LSM14A, NFYA, HOMER2,
NPTN, WFDC8, REEP5, IL6ST, UTP14A, DPYSL4, NPHS1, IDH3A, ID4, EDA, RBCK1, PATJ, FBXL12, ARID5B, HACL2, WSB1, DMWD, BTD, NOTCH1, AMDHD2, ITGA8, NR0B2, NPAS2, KCNJ12, NR0B1,
PRPF4, KIF18B, IRF7, NOX4, BTBD2, COPZ2, LAMP2, HNF4G, CCL25, ATP6V0E1, IFNW1, PRNP, NRTN, COPZ1, MPP3, SIRT3, JAK2, DECR2, IL27RA, NPR3, USP7, CD44, HEMK1, OSBPL7, P2RY13,
GAL, DSG2, HUNK, IL17RC, PTPRC, NPHS2, RGS9, HTR5A, UBQLN2, DDX28, CARMIL1, APEH, PAX8, ZNF821, AK2

Down-regulated or lower (67):
ADAM3A, ADAMTS2, ADGRB3, ADM, AICDA, AP3S2, ATXN7L1, B3GALT4, BEND5, BLOC1S1, BMP2K, BNC2, BRD4, C1orf56, C6orf62, CACFD1, CACNB1, CALM1, CASP7, CCL5, CCND3, CD47, CD7, CDK1, CDKN2A,
CEP135, CHEK2, CHRNG, COG7, COPB2, CROCC, CSNK1A1, DAXX, DDX3Y, DEPDC5, DIAPH1, DLG3, DNAH3, EED, EGFR, EHD1, EPRS1, ERBB3, ERN2, ESRP2, FEV, GABRA4, GATA2, GATA3, GDI2,
HLA-DPA1, LSM5, MAGEB2, MBNL2, MISP, NREP, NUS1P3, PAK6, POLE2, POP4, RECK, RXYLT1, SBSPON, SCAND1, SCP2, SINHCAF, TIMP2
